CRCGN017_MCF10A.WT.HP_24H:B22
Homo sapiens, Harmonizome dataset Carcinogenome Chemical Perturbation Carcinogenicity Signatures

4-aminodiphenyl 98.46 um perturbation at 24 h in MCF10A.WT.HP (Carcinogenome)

Set type: small molecule perturbation
Association: gene-small molecule perturbation associations by differential expression of gene following small molecule perturbation
Measurement: gene expression by L1000 assay

Increased expression (13):
SPAG4 ID2 AGR2 TBX2 CCNA1 RPP38 STAMBP TCFL5 TIMP2 FIS1 SMIM40 NFATC3 POP7

Decreased expression (8):
- TARBP1 (tRNA guanosine 2 -O-methyltransferase TARBP1)
- LAP3 (leucine aminopeptidase 3)
- NPDC1 (neural proliferation, differentiation and control 1)
- PPP2R5E (protein phosphatase 2 regulatory subunit B'epsilon)
- FPGS (folylpolyglutamate synthase)
- FBXO21 (F-box protein 21)
- HS2ST1 (heparan sulfate 2-O-sulfotransferase 1)
- SLC7A5 (solute carrier family 7 member 5)
